COX7C
Homo sapiens, Harmonizome dataset LINCS L1000 CMAP CRISPR Knockout Consensus Signatures

cytochrome c oxidase subunit VIIc. Cytochrome c oxidase (COX), the terminal component of the mitochondrial respiratory chain, catalyzes the electron transfer from reduced cytochrome c to oxygen. This component is a heteromeric complex consisting of 3 catalytic subunits encoded by mitochondrial genes and multiple structural subunits encoded by nuclear genes. The mitochondrially-encoded subunits function in electron transfer, and the nuclear-encoded subunits may function in the regulation and assembly of the complex. This nuclear gene encodes subunit VIIc, which shares 87% and 85% amino acid sequence identity with mouse and bovine COX VIIc, respectively, and is found in all tissues. A pseudogene COX7CP1 has been found on chromosome 13. [provided by RefSeq, Jul 2008] (NCBI Entrez Gene Database, 1350)

Link: https://ncbi.nlm.nih.gov/gene/1350
Set type: gene perturbation
Association: gene-gene associations by differential expression of gene A following perturbation of gene B
Measurement: gene expression by L1000 assay

Increased expression (249):
XIC, C3, PEG10, ADI1, TFPI2, GPX3, CX3CR1, JCHAIN, KRT7, GNAS, MEF2C, DHRS2, HSPA1A, FOLR1, MSLN, LGALS1, GPRC5A, RB1, FN1, SGCE, SERPINA3, SLPI, TIMP1, AMIGO2, ABCA8,
NNMT, LGALS3BP, LUM, PLAAT3, NRCAM, IGFBP5, CYBA, CADM1, F3, TRAPPC3, PLK1, AQP1, ZFPM2, DPYSL2, SCUBE2, HEY1, SRPX, REEP1, AHR, CNPY3, EFNA1, SFTPB, PODXL, LIMCH1, MYH10,
FNBP1, ANOS1, TNNC1, ADCY9, MFAP2, LMO2, LAMA2, MT1E, DCN, PLK2, WWTR1, AKAP8L, L1CAM, GPX1, IRS2, PADI2, LPCAT1, SPARCL1, TBCB, FLNB, INAVA, ISG15, CLU, PDLIM3, NCAM1,
ASS1, SCGB2A2, ST6GAL1, LAT2, PDGFRL, MTUS1, ARPC1B, PRMT1, PROM1, PTN, CRYAB, ARHGAP29, SLIT2, SLC34A2, ALDH1A3, MYH11, RNASET2, KCTD12, MPRIP, SLC26A3, QPRT, ARHGAP44, DLK1, AKAP12, CCN2,
YTHDF1, STARD7, BAD, EEF1A2, NPY1R, CLDN3, LOC283683, RBPMS, ARID4A, OXTR, SLC7A5, PEG3, PKIA, FAM107A, CP, SCG5, MGP, ELK3, CLDN5, OGN, RCBTB2, STIP1, EFHD1, MAGEB2, ABAT,
VAMP8, SPARC, MAGEA3, OBSL1, THBS2, SRM, IGF1, COL9A3, CDH2, CILP, ZBED2, MAP7, TNNT1, HTATIP2, TFAP2C, CD93, CASP10, S100A10, RYR1, LTBP2, CFH, TNXB, TNFRSF10B, KLK5, KYNU,
STARD13, EXOSC4, FCGBP, ITGB2, MZB1, FARP1, PNMA8A, CD55, MS4A4A, EXT1, ITM2C, CD70, CSF1R, TNNT2, ZG16, TMEM100, IRAK1, ARHGDIB, MUC16, CHST15, WWC1, SYT17, TNS3, RFTN1, PSAP,
NEFH, SLC39A4, PPARG, RELN, TUBGCP3, SYNM, CD14, KLC1, AMH, KRT19, PLD3, WBP1L, KAZN, SOX11, NID1, LY6E, POR, IFITM3, PPP1R9A, MYH3, CHKA, NPR1, RRAS2, GULP1, HOMER2,
STK3, CCNA2, CKM, MT1F, FBLN5, ARHGEF7, POLR2I, MMP2, NPTX2, CPNE1, U2AF1, ADGRF5, FBXO2, WASL, HOMER3, BEX4, TIMP3, DHCR24, ACTA1, TSPAN7, SPINT2, TNFRSF17, EDNRA, INHBB, PXDN,
BGN, TNNI2, MFAP4, ARHGEF10, LY86, SLC20A1, PLAAT1, GFAP, MAGEA12, NPIPB3, MS4A6A, TMEM255A, CLGN, IFI6, CREB3L2, METRN, KRT18, MEG3, TMEM41B, SCAMP2, IGSF3, KPNA2, LCAT, HCLS1

Decreased expression (250):
RPS4Y1, S100A9, CSTA, EIF1AY, CPA3, NTS, MMP12, NFKBIE, S100A8, MME, KDM5D, BCL2A1, SPRR1B, TUBB2A, DUSP2, PRR7, OLFM4, LEF1, SPRR3, SLC16A1, S100A12, SLC7A1, TLCD3A, PDZK1IP1, PDZD8,
TCN1, CXCL8, NHS, FCN1, CSF2RB, ENPP2, GSAP, NPR3, TM4SF4, SERPINA1, HCP5, SPRR1A, IL1RN, RASGRP1, KRT13, MGAM, FCER1A, HNMT, SERPINB2, PPBP, CLC, RGCC, MID1IP1, SPRR2B, MECOM,
DDX3Y, PRKCQ, PF4, DCUN1D4, CA12, PLBD1, CHN1, KRT6A, SLC16A4, F12, SNAP25, BEX3, CIAO3, LY6D, BASP1, CALML3, ITK, DSG3, CA9, TNFAIP8, SPINK1, KRAS, CYP1B1, ZBTB18, PPM1H,
SLC4A1, LGALS4, MAPKAPK5, SRC, STK38L, BTG1, FGFR3, ACSL1, CCDC85B, HOXC10, GCA, HEPH, DMXL2, TMEM158, BCL11A, NUDT11, ZNF589, CST7, MNDA, MMP9, ATF3, CDH17, EREG, AQP9, CD2,
C2CD5, SCD5, GATM, LYZ, GCNT1, USP9Y, NMT2, REG1A, MINDY1, RHCG, GOLT1B, SERPINB1, TCEAL9, LAIR2, CCR7, VEGFA, HBD, PAPSS1, ADM, PIR, ASPH, ACP6, PI3, NDUFS4, CYP4F3,
SELENOP, LTBP1, AOC1, PKP1, FCGR3B, F5, SLC3A1, ADH5, GPX2, LOXL1, TBL1XR1, CRYBG1, RPA3, TNFAIP6, ITGA6, ALDH3A1, NUDT2, SELENBP1, UAP1, ADAM9, CD52, ANG, CHI3L1, CA14, PLEK,
CD83, COX7B, MPO, ACSM3, ELANE, TRIB2, IL18RAP, TNF, TOX3, CXCL10, CCNB1IP1, CHIT1, MS4A1, DEFB4A, ZNF184, MATR3, SPON2, ROBO1, SLC2A3, LTB, NQO2, CXCL5, SHOX2, HOXB7, SEC61G,
JARID2, SERPINB4, AKR1C3, LTA4H, TPM2, TM4SF20, MS4A3, S100A7, SLC22A4, SULT1C2, CTSZ, CSRP3, CIDEC, C5AR1, BCL2L14, ECI2, ZNF140, GSDMB, BCL11B, RGS20, IL7R, FGR, CRABP2, IVNS1ABP, DDIT3,
GCLC, CCL20, APOBEC3A, XCL1, PRTN3, ELL2, CD44, RASA4, ZNF266, CYP3A5, MINK1, STXBP6, CA11, PRKD1, ADPRM, H1-2, RDH11, TESC, TAF7, DAXX, BMAL2, FCER1G, MTCL1, JAG1, AUTS2,
PCNA, RXYLT1, MMP19, ANXA4, STEAP1, AGTR1, CST1, RGS10, PIGB, SLC12A2, TP53I3, KDELR3, MMP8, BTBD3, KLRB1, PITX3, LETMD1, AHSP, ITGA10, CEACAM8, NR1H3, POLR1D, ANO3, GZMB, SSBP3
